Oxaprozin
Homo sapiens, Enrichr library LINCS L1000 Chem Pert Consensus Sigs

Set type: genes differentially expressed after treatment with a drug or compound
Resource: https://maayanlab.cloud/sigcom-lincs/#/Download

Up-regulated or higher (242):
CST1, ADAMTSL3, PMEPA1, CCNF, PHLDA3, PSMD2, USP7, MPPED2, BCHE, STEAP3, PPP1R1A, LSM5, ZNF160, PRR11, PLK1, OXTR, TYMS, RRM1, LY6E, CNOT7, REEP1, AKR1D1, TNNC1, NUP210, KIF14,
NOP56, PLAC8, NETO2, PTDSS1, MKI67, FEN1, ZBTB20, COL3A1, MGLL, SLIT2, OASL, PRRC2C, PFAS, PCNA, RRM2, GALNT6, EIF4G1, GALNT10, MYBL2, FBXW7, MCM10, DPYSL3, CCNA2, PPP2R1B, COL4A2,
UCP2, AURKB, DEGS1, NMU, S100A2, CCNB1, WWC2, LGALS3BP, C7, XAF1, SCRIB, NCAPD3, GNAS, PTP4A3, ORC1, IGF1, HSPA8, KIF20A, IFI44L, AMIGO2, HSD17B6, RBM26, MELK, MMP2, CADM1,
FLNA, PTPRO, EXPH5, REV3L, TAGLN, HOOK2, LAMB1, FUS, LMNB2, MT1E, KRT18, CREB1, FBXW12, PLCB4, ZNF146, GLS2, MRPS2, THOC2, DDX3Y, USP9Y, DTX4, EEF1D, HELLS, PRPF3, RANGAP1,
CALR, GOLGA8A, MORC2, PRKCB, CSK, FCN3, RBM34, KMT2A, GFOD1, ASF1B, MX2, CKAP2, DENND1B, SPDL1, LPP, AKT1, MATN2, SLC52A2, TGFBR3, CYP2A6, UBE2S, TMEM63A, SCAF4, KPNA2, CENPB,
HNRNPA2B1, MCM2, ADH1B, EML3, PTCH1, FARSA, TUBB4B, DNAJA3, RAB14, TUBG1, EXT1, ATAD2, OAS3, SYNM, GRINA, UPK3B, MDN1, PUF60, FUT1, RBM4, CCT3, TGFB1, MCAM, SFRP1, ZNF281,
FBP1, SOX11, THOP1, IFITM3, ZNF512B, FADS2, NFATC3, SLC19A1, TBC1D4, IPO9, BST2, TACC3, PRC1, SLC43A3, SEC16A, KMO, LONP2, MARCO, CEACAM1, ADARB1, NUSAP1, CSRP1, PCLAF, NID1, GPI,
BUB1, KANK1, KDM5D, HOMER2, ETV5, SEMA3C, CHD3, THY1, SLC20A1, SETD5, LPL, HOXC10, SF3A2, EIF1AY, NVL, ARL6IP1, PHF20L1, COMT, PFKL, CDC25A, GPAA1, GTSE1, SLC26A2, BOP1, ASPM,
ALDH1B1, BCAP31, FOXM1, ENAH, HMBOX1, PDLIM7, ACTN4, CHRM3, UBAP2L, CCND1, GNE, MBP, BARD1, PWP1, LAMP5, EPHB3, PAPSS2, CDC25B, RPS4Y1, PDLIM5, LMNB1, ASS1, MICAL3, SLC29A1, PA2G4,
OAS2, MX1, CENPF, FABP4, PDE3B, IFI44, KIF18B, DDX54, MSH6, GSPT2, DIRAS3, TRIM14, HPGD, MAST2, JAG2, CLIC5, SEC62

Down-regulated or lower (246):
CXCL8, PDE4B, ADIRF, LCN2, TPSAB1, IER5, SDC4, TOX, DNAJB9, LMO4, ACOT13, BASP1, NLRP2, WEE1, WIPI1, DDIT3, CLIC4, CYBRD1, PERP, RASGRP1, FAIM, MAP1LC3B, FXYD3, JAG1, NEBL,
TOB1, PRKACB, ZFP36L2, GMPR, CRISPLD2, TM4SF4, TCIM, CAMP, DAZAP2, TIPARP, DOK5, NQO1, KLF4, PHYH, APOBEC3B, ATF3, CLDN10, ZNF423, RGS2, HS1BP3, CGA, TMT1A, TCEA1, TCEAL9, IFT52,
TNFAIP3, FAM107A, GPM6B, OSR2, LGALS3, KLK11, ZFP36, MMP1, RGCC, ITGB1BP1, SERPINE2, SGCB, BBIP1, NEU1, CSRP2, CLU, ELL2, SLC7A7, FABP7, TNKS2, MCTP1, SNAP25, TM4SF1, MARCKS, PIR,
CALCOCO2, MDK, ITGB4, ROBO1, S100A12, ANXA1, CEBPG, CD59, ABI1, BIRC3, PER2, DLK1, GULP1, MGAM, NCOA1, CXCL12, TFF1, NAMPT, STC2, CPE, E2F2, MSMB, TUBB2A, SPON1, CTSK,
NTS, CHI3L1, MCUR1, BCL6, BNIP3L, ZSCAN18, ZNF185, ID4, SOX9, ENPP2, IL1R1, CETN2, CREM, JUNB, EVI2A, KLF9, CCNG2, HMOX1, TP53I3, RARRES1, BLVRB, PALLD, IFT20, TSC22D1, LGALS2,
ENTPD1, ID1, YPEL5, ADD3, SMPDL3A, WDR19, LAMTOR5, SLC22A4, SLC2A3, GLUD1, CDKN1A, SERPINI1, S100P, RIPK2, PAMR1, MCL1, MYOF, ELOVL5, TBC1D8, SGK1, PLSCR4, NR4A3, BBOX1, NR4A1, FST,
GADD45A, IL2RG, DAB2, FBXL7, SELENOP, CPA3, VAT1, FOS, CSTA, MSLN, PPP1R15A, RELB, PITPNC1, PCSK1, PI3, NIPSNAP2, BBOF1, DNAJC6, APOLD1, LTF, ETS2, TRAPPC3, GEM, ALDH1A1, CDC42,
BTG2, AHR, SIK1, KLF10, OSBPL1A, LTBP1, AGR2, PLPP3, KLK10, STEAP1, IL33R, TGIF1, SOD2, SERP1, IRS2, TPSB2, DUSP2, FGFR3, PPP1R3C, ASAP2, ANXA4, GM2A, COBL, PELI2, SLC1A3,
ARID5B, NR2F1, SLC25A14, CXCL13, JUN, GALC, SLC7A11, DDIT4, RAB9A, CAST, FAR2, BDH2, HMGCS1, TSC22D3, RAB32, MLF1, MAFF, SAT1, FOSB, PON2, ABCC5, MAP7, KLHL21, TPPP3, MAGED2,
EMP1, DRC9, GADD45B, WIPF1, FOXC1, HERPUD1, SELE, DUSP1, CD86, ARHGAP12, DEPP1, GABARAPL2, MGST3, PTP4A1, AGT, AKR1C3, HTATIP2, ELF3, BMP2, ADA2, RHOB
